# A549 UNC0631 1ΜM 24H

Organism: Homo sapiens
Source: Enrichr library Sciplex Drug Perturbation Signatures 2025
Set type: genes differentially expressed after treatment with a drug or compound
Resource: https://jaspar.elixir.no/

Up-regulated or higher (500):
OPA3, MARK3, CLDN2, RASAL2, PCBD1, LPCAT3, RPLP0, ARPC4-TTLL3, OSBPL8, USP24, ADAM9, LDHB, TRIM28, GORASP2, FAM234A, ENO1, TRIM37, SSR2, OCIAD1, DNAJB14, ARPC5, IDI1, UBA1, JUP, METTL15,
PUM1, HACD2, ICE2, MESD, CIAO3, YBX3, HSP90AA1, ARL4C, TRAM1, STRBP, LDHA, CUEDC1, GIT2, FCGBP, PAFAH1B1, GPC6, KRT81, BLTP2, CD9, SLC3A2, THSD7A, GNAS, AP2M1, KIF1B, PRKAR1B,
MUSK, CALM1, CST3, NASP, TPI1, C1RL, ZFC3H1, HPS5, NQO1, TMPRSS4, CSNK1D, ARPP19, ARPIN-AP3S2, ZDHHC13, KRT18, DERA, HEATR5B, SLC7A11, GNG12, UBE2H, NCKAP1, LRPAP1, ACSL3, PLPP1, NSMCE2,
UTRN, ZFAND6, RTN4, NIPBL, SDC1, RPL30, AMBRA1, SLC2A1, DDOST, TGFBRAP1, SYNJ2BP, GCNT2, ZCCHC2, STK24, SDHA, ADCY9, AKR1B10, MAGT1, RNF168, SDF4, GLCE, NOC2L, BSG, APOO, DNAJC9,
CGGBP1, BAZ1B, TMCC1, OSGIN2, SCAP, COX7A2, PTGS2, PRXL2A, SLC1A5, NAT9, PCYOX1, FAT1, RRAD, MLEC, MTG2, CDK13, TESC, TMTC2, RBL1, BAZ2A, RNASEK, DHCR7, SOS1, P3H2, MDN1,
TPM4, RPL3, ZMYND8, KPNB1, GNB5, NDC1, NFIB, MED14, HSPA8, PPP2R2D, ZMYM2, FBXO34, ZHX3, CD151, SYNGR2, ALCAM, CRTAP, NPC2, TRA2B, CBFA2T2, RSL1D1, ELOF1, YWHAZ, BRCA1, HADHB,
MRPL41, ANKRD52, VIM, UCHL1, PFAS, LRMDA, CPEB2, RPS21, DNAJC5, CKS2, S100A4, YWHAB, QSER1, FANCI, CSDE1, CNNM1, UBE2E1, SEPTIN11, KRT8, LTBR, SLC25A13, KDM5A, AHCYL1, SLC39A14, RPL7A,
AKR1B1, FLII, CPNE4, PSMD11, PTBP3, LIMK2, TACC2, MON2, SASH1, KPNA3, POTEF, ACTN4, GPX2, BAZ2B, WNT7B, TACC1, SSRP1, RPS27A, SLC35B4, TM4SF1, CPPED1, PTP4A1, EDF1, ARF4, ATAD5,
PDE8A, MRPS34, AKR1C3, RFNG, TSEN2, SLIT3, PPM1G, LRP10, MLF2, LAPTM4A, GPRC5A, SFTPA2, CD81, TOP2B, KRTAP11-1, CYB5B, CD44, KRT7, TOMM40, ERP44, POLA2, PHGDH, CLMN, RFX3, PKM,
S100A10, ENTPD6, ATP8B1, NAA35, SERPINA2, CRBN, HSF1, DNAJC1, WDR35, EIF4B, SLK, MFSD11, HIPK3, FLNA, ANK3, GNB1, PPIB, SMG1, MIA2, SLC35F3, MGST3, PDK4, TMEM135, SERPINE1, ERGIC2,
DNAJA1, SORCS1, CNIH4, GOLM1, GNPTAB, PMEPA1, PHIP, AIFM1, CLTC, MARCHF6, EPHX1, TMEM131, FADS2, TMEM41B, CLU, AHNAK2, VPS13B, RAD9A, EPAS1, PHF14, KCNH8, DOCK10, UQCRC1, CHCHD3, SLC6A6,
EDEM3, TK1, RBM47, WAPL, OST4, SLC39A10, TFCP2, HMOX1, SGPP1, NHSL1, PLCE1, RABEP1, ACTN1, KTN1, VCL, LAMP2, PIR, NIN, TET1, HM13, PCYT1A, LRBA, GAPDH, EREG, ANAPC1,
STAT3, S100A6, EIF2AK1, RHOC, KPNA6, SPECC1, HUWE1, ATP1B3, ADAM23, MAP3K14, HADHA, SPIDR, PLD5, TOP6BL, PBRM1, DIAPH1, HNRNPU, PPM1H, DYNC1LI1, IWS1, SCD, SGMS1, ATP2B1, NRCAM, MMS19,
SCRN1, PFN1, CLTB, SLC12A6, ARMH3, DYNC1LI2, GNAI1, RSPO3, USO1, DBF4, SNX5, SLC2A6, SLC27A4, HEATR3, LARP1, KIFC3, PRRC2C, XPC, RAD23B, CYP24A1, CAPNS1, HSD17B12, FTL, MCM8, LOC112694756,
CDIN1, GABRB3, HSPH1, ANXA1, EMC3, CAPRIN1, ALDH1A1, RSF1, NUP214, MPG, GCN1, PRDX1, KNL1, HEATR5A, MLPH, H4C3, NT5C2, TXNL1, RBPJ, ZC3HAV1, RPL29, ANKIB1, FER, ZNRF1, EXT1,
RHOA, SPTBN1, RETREG2, SLC7A5, CPT1A, ADAM10, AKR1C1, HPRT1, KCTD1, PA2G4, ERRFI1, COL18A1, ZYG11B, TMEM44, DSPP, HDAC4, CATSPERB, MASTL, NME1, SMAD5, SEC23IP, MED12, RRBP1, TBC1D9B, H3-3B,
PTPRG, SACS, MRPS11, TOM1L1, IMMP2L, PITPNM2, CCT2, FERMT2, TUT4, UGDH, TM9SF3, IMP4, CAVIN1, CPNE1, DUSP4, FAM117B, BRIP1, ANXA2, EVI5, LRRC28, EGLN1, TASP1, PPP1R12A, HNRNPD, IRAK1BP1,
IGF2R, FAF2, ERC2, P4HB, SYNE2, SND1, EIF5B, DCAF1, DHRS7B, RMND5A, TNFSF15, BFAR, ATXN10, FAM13A, DST, SNX8, JAK1, MIA3, REXO2, AGR2, CSTPP1, UBB, DHX36, PUS7, TSPAN3,
GALNT1, RTN3, LONP2, ALPK1, ANXA5, MMS22L, GGCX, ATRX, PAICS, ATG9A, OGFOD1, PDZD8, ZEB1, RPL12, TRIM14, SEC31A, LINGO2, ANKS1B, LMF2, NAA25, GCLM, KANSL1, TET3, ZFHX3, CDC42EP3,
HACD3, IGF2BP1, IGFBP4, ALDH3A1, ABCG2, RNF213, NUP85, UBL4A, SQLE, PARK7, CEACAM6, COX6A1, HELLS, SERINC5, TOMM20, WWOX, M6PR, CAMSAP2, ERH, ATP6AP1, UBC, LPP, EIF4G2, RHBDD2, CERS2

Down-regulated or lower (499):
IFT74, ANXA4, DDX5, MYO1E, POFUT3, RPS14, PPP3CA, VTA1, STAU1, ITGA3, SMAD2, CLASP1, MEGF9, CD2AP, USP3, SLC23A1, TENT4A, UBAP2L, ARHGEF28, RAP1B, TRIO, ATXN3, SMIM14, ASPM, STRN,
TPR, HSPA4, SMC1A, DOCK8, MEF2A, FGD6, SEPTIN6, HDLBP, FUBP3, RPL8, BCL2L1, CCDC80, KDM2A, MDM4, INTS8, GFPT1, FGA, CDC42BPA, CEP89, GARNL3, STXBP4, DENND1A, ROBO1, GRAMD1A, GNPDA1,
MGST1, LIMS1, YWHAQ, PIK3CB, SCGB1D1, SHTN1, DEPDC1B, FLNB, TMEM87A, PDE1C, TPM1, NFE2L2, CP, SLC25A43, NUFIP2, ITFG2, MSI2, USP34, TNFRSF10B, CDR2, CREB1, SIRT1, PDE4B, DENND5B, PPP2R3C,
SAFB, PLCB1, ZMIZ1, SLC25A37, MCEE, SLTM, RIN2, SMC4, SPRED2, GMDS, TTC28, AFF1, EFNA5, UGCG, NCOA1, ATP9A, TRPC4AP, MAP4K3, TMEM223, NEMF, CLPTM1, COG7, SIRT2, LARGE1, CLSTN1,
DIP2C, RBM6, ZCCHC7, TPCN1, VPS54, QKI, UBE2G1, ATXN7L1, DIAPH3, SPAG1, BZW2, AGAP1, PALLD, DLGAP3, UGGT2, CMIP, ABI2, PRPF3, FILIP1, TPX2, ATP2A2, PUDP, ANTXR1, RNF216, MED13L,
TNPO1, SETDB1, CAPZA1, FN1, HDGFL3, MKI67, HDAC8, ALDH18A1, RAB3GAP1, EPB41L4A, EIF2A, RICTOR, HSPA9, CENPE, IREB2, ABCC1, RASSF3, NARS2, WIPF1, ZNF280D, PFKFB3, PM20D1, SATB2, DAPK1, TBC1D8,
STX8, SZRD1, ADD1, CLIP4, SNX27, PHF21A, BAX, GOLGB1, RPS13, MPRIP, ARID4B, NEK9, UIMC1, BMPR1B, HIP1, PPM1B, PDE4D, LRRFIP2, SOX4, TGFB2, RAP1GAP2, MDH1, GPATCH8, TEX2, BABAM2,
GIGYF2, TBX18, MAGI3, RPS3, DIAPH2, UBA2, SPATS2, NONO, RBPMS, TSPAN14, SH3RF1, UNC93B1, ARFGEF1, ANXA8L1, SLC22A3, MFF, ANKMY1, BLTP3B, FAM13B, SPATA7, PLCH1, APP, TNRC6B, MCU, PCCA,
TPM2, MACF1, RPS11, GPRIN3, PDS5A, LRP6, TAOK1, CHD9, IQCB1, SHANK2, CA12, SOS2, SMARCA2, XRCC4, ZNF43, ANAPC5, GPBP1, LSM14A, ZNF609, UBAP2, HNF1A, MPZL1, NCOR1, ILRUN, TRERF1,
ARIH1, XPNPEP3, SVIL, CUL5, NSD3, CACNA2D1, CNTLN, EDN1, RIN3, GPC1, TNS3, SAMD4B, THSD4, EML4, EFCAB14, RPRD1B, GSE1, ETFA, NFX1, DNAJB6, NCOA2, SNRNP70, CLIP1, LCLAT1, AHNAK,
ZNF33A, PCSK7, KIF11, NUCKS1, LCORL, ATIC, NCOA6, PUM2, FAM222B, CACNA1D, PALS2, STK39, PCDH9, AGO3, SLC25A21, RHOT1, COL5A2, NPAS2, TOP2A, NPM1, PCNX2, DCAF7, ERN1, CUX1, BICC1,
EPB41L1, POGZ, BCAT2, ADGRE5, BCAS3, TEAD1, KYNU, NFIA, NSD2, PTAR1, EBF1, MBD5, MYDGF, RPL23A, ACAD10, SRSF4, PTPN4, FBXL2, EVA1C, NUMB, UBTF, CENPF, RCAN3, ARID1B, RNF217,
OSBP, TCF7L1, SRRM2, PRKCA, ABCC3, KIF13A, PPFIA1, RAB10, CREM, RAPGEF1, METTL16, IGSF1, UBE2D3, GK5, R3HDM2, RPS6KA3, RBM39, RBM14-RBM4, DICER1, LAMTOR1, MAP3K21, ARHGAP26, TEX10, LRP1B, PDE3A,
GPATCH2L, NTRK3, FAM107B, PRKD3, NEDD4L, NFKB1, FOXA2, MAML3, TANK, FAM20B, SPPL2A, RGS17, YARS1, CDC42SE2, DLG1, GTF3C2, MINK1, ERC1, NUSAP1, NMRAL1, CEP192, OSBPL10, TTC1, LASP1, TTC21B,
UBE2D2, ITCH, IRS1, SETD5, ATE1, XXYLT1, PTPRJ, ACAP2, VOPP1, VRK2, CCDC57, TAOK3, FTO, THRB, RPL11, ARHGAP24, SRGAP1, TXN2, ZBTB20, APTX, SIK3, PLXNA2, PSEN1, WDR12, QTMAN,
NTN4, VIRMA, HJURP, PRPF38B, TRIP12, IQGAP2, LUC7L3, PATJ, UBE2K, CAMK1D, CRIM1, SDCCAG8, CALM2, RHPN2, ALDH3B1, CYBA, HIPK2, PTGES2, MAP3K2, PBX1, GCLC, GLIS3, NRG1, UBE4A, BDP1,
ASH1L, ZNF638, RANBP17, USP36, NAMPT, SUPT3H, PLEKHA7, UNC13B, IL15, DDX46, TRPM7, SEC63, MYO5A, PAN3, URI1, TRAPPC9, USP8, MDM2, DHX57, AARS1, RPL18A, UBQLN1, PTPRM, SETD7, ANKRD11,
PPP4R3B, NFATC3, WWTR1, MUC5B, SEC23B, MYO10, NSMCE4A, RALGAPA1, WASHC4, TBL1X, SMAD3, ZNF875, ANKRD17, TBCK, ARHGAP12, DENND6A, ANKH, MUC5AC, ZSWIM6, LURAP1L, DTD1, ABTB3, AKR1C2, ARHGDIA, VCAN,
PSD3, SREBF1, SLC47A1, CSGALNACT1, OGA, B4GALT5, TAF15, PTPRK, R3HDM1, AKAP13, EHBP1, NUDCD3, SSH2, SIPA1L3, NEK7, EEIG1, MORF4L2, ATXN2, ASXL1, PPP1R13B, TMEM245, NBEA, NRP1, MYADM, NOP58,
TOM1L2, WDR44, DIP2B, MRTFA, MTCL2, RORA, RNF19A, B9D1, YWHAG, CDS2, SYT1, ZNF532, SINHCAF, NUP133, WDR26, FNDC3B, TCF7L2, TASOR2, VPS13A, HIBADH, CCDC125, PDE10A, APMAP, RPL23
